Set: GBR 12909
Species: Homo sapiens
Database: Enrichr library Proteomics Drug Atlas 2023
Set type: proteins whose abundance changes after treatment with a compound
Resource: https://www.nature.com/articles/s41587-022-01539-0

Up-regulated or higher (148):
AASS ACSS2 ADGRG6 AGPAT4 AHNAK2 AKNA AMACR AMPD1 AP5Z1 APLF APOE AREG ARG2 ARHGEF2 ASS1 ATF3 ATP2C2 BCL6 BLOC1S3 BTBD3 CCDC158 CD63 CDKN1A CEBPB CELSR3
CHAC1 CLCN6 CLGN CNTN1 COL14A1 COL6A3 COQ8A CPE CPLANE1 CREB3L2 CUL7 DAP DNAJB9 DNASE2 EMP3 ENO1 ERN1 ERRFI1 ESRP1 F5 FBXL20 FGB FTL FUT1 GALNT4
GBA2 GCLC GDF15 GPD1 GRN GTPBP2 H6PD HBA1 HDAC5 HDDC3 HMOX1 HOXB9 HSCB HSPA13 HSPA5 IBTK IFRD1 KIAA1191 KLF4 LAMC2 LARP6 LRATD2 MAP1B MARCKS MMADHC
MOCOS NAGS NIBAN1 NIT1 NRP1 NTSR1 PAQR7 PBXIP1 PCDH1 PDCD4 PHGDH PHLDA1 PLAU PMFBP1 POLR2M PPM1H PRG4 PRNP PRSS8 PSAP PSPH PTPRB R3HDM4 RAP1B RBCK1
RIOK3 S100A16 SEPHS2 SERPINB8 SERPINE1 SERPING1 SESN2 SLC1A4 SLC30A5 SLC30A7 SLC38A1 SLC38A2 SLC67A1 SLC7A11 SLFN5 SMOX SMPDL3B SNRPC SREBF1 STC2 STMN1 SYTL1 TAB3 TACSTD2 TAPT1
TDG THSD4 TIMP3 TMBIM6 TMC6 TNFRSF10B TNFRSF1A TNFRSF6B TRIB3 TRIM16 TRIM2 TSKU TSPAN3 TTC39A ULBP1 UNC5B UPP1 VTN WASF2 YPEL5 ZFP36 ZFP90 ZYX

Down-regulated or lower (147):
- MRPL11 (mitochondrial ribosomal protein L11)
- MRPS22 (mitochondrial ribosomal protein S22)
- MGME1 (mitochondrial genome maintenance exonuclease 1)
- ABHD18 (abhydrolase domain containing 18)
- TOMM7 (translocase of outer mitochondrial membrane 7)
- TOP1MT (DNA topoisomerase I mitochondrial)
- AARS2 (alanyl-tRNA synthetase 2, mitochondrial)
- TP73 (tumor protein p73)
- ARHGEF39 (Rho guanine nucleotide exchange factor 39)
- TST (thiosulfate sulfurtransferase)
- NDUFV2 (NADH:ubiquinone oxidoreductase core subunit V2)
- SHCBP1 (SHC binding and spindle associated 1)
- FER1L5 (fer-1 like family member 5)
- NDUFAF1 (NADH:ubiquinone oxidoreductase complex assembly factor 1)
- EXO1 (exonuclease 1)
- FASTKD5 (FASTK mitochondrial RNA regulator 5)
- MRPS26 (mitochondrial ribosomal protein S26)
- NDUFA12 (NADH:ubiquinone oxidoreductase subunit A12)
- TOP2A (DNA topoisomerase II alpha)
- ZMYND19 (zinc finger MYND-type containing 19)
- GMNN (geminin DNA replication inhibitor)
- PRC1 (protein regulator of cytokinesis 1)
- CDCA3 (cell division cycle associated 3)
- MCM10 (minichromosome maintenance 10 replication initiation factor)
- INCENP (inner centromere protein)
- DDX11 (DEAD/H-box helicase 11)
- ZRANB1 (zinc finger RANBP2-type containing 1)
- NDUFS6 (NADH:ubiquinone oxidoreductase subunit S6)
- TRIB1 (tribbles pseudokinase 1)
- ECSIT (ECSIT signaling integrator)
- GEMIN7 (gem nuclear organelle associated protein 7)
- MTIF2 (mitochondrial translational initiation factor 2)
- MIS18BP1 (MIS18 binding protein 1)
- PRR11 (proline rich 11)
- AURKA (aurora kinase A)
- GCAT (glycine C-acetyltransferase)
- GTPBP6 (GTP binding protein 6)
- DNAJC24 (DnaJ heat shock protein family (Hsp40) member C24)
- ATP5IF1 (ATP synthase inhibitory factor subunit 1)
- USH2A (usherin)
- RBFA (ribosome binding factor A)
- NDUFB8 (NADH:ubiquinone oxidoreductase subunit B8)
- SDHAF3 (succinate dehydrogenase complex assembly factor 3)
- ANKRD24 (ankyrin repeat domain 24)
- GABARAPL1 (GABA type A receptor associated protein like 1)
- NDUFAF2 (NADH:ubiquinone oxidoreductase complex assembly factor 2)
- ESCO2 (establishment of sister chromatid cohesion N-acetyltransferase 2)
- RAD54B (RAD54 homolog B)
- DNAJC15 (DnaJ heat shock protein family (Hsp40) member C15)
- MRPL54 (mitochondrial ribosomal protein L54)
- MRPL20 (mitochondrial ribosomal protein L20)
- USP18 (ubiquitin specific peptidase 18)
- CDCA7 (cell division cycle associated 7)
- CENPF (centromere protein F)
- NDUFS1 (NADH:ubiquinone oxidoreductase core subunit S1)
- NDUFS3 (NADH:ubiquinone oxidoreductase core subunit S3)
- RAD51 (RAD51 recombinase)
- AURKB (aurora kinase B)
- LYRM7 (LYR motif containing 7)
- SCARA3 (scavenger receptor class A member 3)
- KIF22 (kinesin family member 22)
- PCLAF (PCNA clamp associated factor)
- SYTL3 (synaptotagmin like 3)
- UHMK1 (U2AF homology motif kinase 1)
- ACO2 (aconitase 2)
- ODC1 (ornithine decarboxylase 1)
- DEPDC7 (DEP domain containing 7)
- CEP55 (centrosomal protein 55)
- CDCA2 (cell division cycle associated 2)
- BUB1 (BUB1 mitotic checkpoint serine/threonine kinase)
- NDUFAF3 (NADH:ubiquinone oxidoreductase complex assembly factor 3)
- MRPS16 (mitochondrial ribosomal protein S16)
- MRPL53 (mitochondrial ribosomal protein L53)
- MTERF3 (mitochondrial transcription termination factor 3)
- BIRC5 (baculoviral IAP repeat containing 5)
- PPTC7 (protein phosphatase targeting COQ7)
- CLYBL (citramalyl-CoA lyase)
- TYMS (thymidylate synthetase)
- RRM2 (ribonucleotide reductase regulatory subunit M2)
- AXIN2 (axin 2)
- SKP2 (S-phase kinase associated protein 2)
- CLSPN (claspin)
- NFU1 (NFU1 iron-sulfur cluster scaffold)
- SUV39H1 (SUV39H1 histone lysine methyltransferase)
- CISD3 (CDGSH iron sulfur domain 3)
- MRPS18B (mitochondrial ribosomal protein S18B)
- CCNA2 (cyclin A2)
- ATP5MF-PTCD1 (ATP5MF-PTCD1 readthrough)
- GABARAPL2 (GABA type A receptor associated protein like 2)
- CERK (ceramide kinase)
- SACK1D (scaffolding CK1 anchoring protein D)
- ISCA1 (iron-sulfur cluster assembly 1)
- PRORP (protein only RNase P catalytic subunit)
- ANLN (anillin, actin binding protein)
- HOXB7 (homeobox B7)
- GLS (glutaminase)
- CDCA8 (cell division cycle associated 8)
- PCLO (piccolo presynaptic cytomatrix protein)
- FAM111B (FAM111 trypsin like peptidase B)
- TPX2 (TPX2 microtubule nucleation factor)
- KIF20A (kinesin family member 20A)
- TPGS2 (tubulin polyglutamylase complex subunit 2)
- USP37 (ubiquitin specific peptidase 37)
- CDC20 (cell division cycle 20)
- DTL (denticleless E3 ubiquitin protein ligase adapter)
- GRPEL2 (GrpE like 2, mitochondrial)
- TXN2 (thioredoxin 2)
- CDC6 (cell division cycle 6)
- MRPL10 (mitochondrial ribosomal protein L10)
- UBE2S (ubiquitin conjugating enzyme E2 S)
- TSFM (Ts translation elongation factor, mitochondrial)
- PLK1 (polo like kinase 1)
- NTHL1 (nth like DNA glycosylase 1)
- NGRN (neugrin, neurite outgrowth associated)
- CLPX (caseinolytic mitochondrial matrix peptidase chaperone subunit X)
- TTK (TTK protein kinase)
- DLGAP5 (DLG associated protein 5)
- VWA1 (von Willebrand factor A domain containing 1)
- FASTKD3 (FASTK mitochondrial RNA regulator 3)
- MRPS6 (mitochondrial ribosomal protein S6)
- LIAS (lipoic acid synthetase)
- NOA1 (nitric oxide associated 1)
- NDUFV3 (NADH:ubiquinone oxidoreductase subunit V3)
- PTTG1 (PTTG1 regulator of sister chromatid separation, securin)
- MTRF1 (mitochondrial translation release factor 1)
- GRPEL1 (GrpE like 1, mitochondrial)
- MRPS31 (mitochondrial ribosomal protein S31)
- CCNE2 (cyclin E2)
- BOLA3 (bolA family member 3)
- TK1 (thymidine kinase 1)
- PHLPP1 (PH domain and leucine rich repeat protein phosphatase 1)
- MRRF (mitochondrial ribosome recycling factor)
- FDX1 (ferredoxin 1)
- SLBP (stem-loop histone mRNA binding protein)
- CDK5RAP1 (CDK5RAP1 mitochondrial tRNA methylthiotransferase)
- FBXO5 (F-box protein 5)
- UBE2C (ubiquitin conjugating enzyme E2 C)
- E2F7 (E2F transcription factor 7)
- BOLA1 (bolA family member 1)
- TACO1 (translational activator of cytochrome c oxidase I)
- ERAL1 (Era like 12S mitochondrial rRNA chaperone 1)
- NDUFA2 (NADH:ubiquinone oxidoreductase subunit A2)
- KPNA2 (karyopherin subunit alpha 2)
- MRPS25 (mitochondrial ribosomal protein S25)
- UBE2T (ubiquitin conjugating enzyme E2 T)
- FASTKD1 (FASTK mitochondrial RNA regulator 1)
- CCND3 (cyclin D3)
